# ARHGAP11B

Organism: Homo sapiens
Source: CM4AI KOLF21J CRISPRi Gene Perturbation Atlas, Harmonizome

Up-regulated genes (277):
ACTR3B AGAP9 AKAP14 AKAP3 ALDH3B1 ALX3 ANXA9 APOC2 ARAP1 ARHGAP15 ARHGAP36 ARHGEF15 ARSL ATP6V1G2 B4GALNT1 BCO2 BDKRB2 BHLHE40 BRAF BRINP2 C17orf113 C1orf105 C3AR1 C5orf52 C6orf118
C7orf57 C7orf78 C8orf58 CABP4 CALHM5 CCDC38 CCL15 CD5 CD86 CDCP2 CDKL4 CEL CERCAM CHM CHST5 CIMAP2 CIMIP5 CIROP CLCNKA CPB2 CPQ CRYGB CSDC2 CTDSP1 CXorf58
CYB561D1 CYB5D1 CYP2B6 CYP4Z1 DACT3 DAO DCAF4L1 DDTL DDX1 DDX47 DNAAF6 DNAJB11 DNAJC6 DNAJC8 ECE2 ECEL1 EGLN1 EIF2B1 ELF3 ENTPD3 EPHA3 EPO ERP29 ESYT2 EVPL
FABP12 FARSA FAS FBXO39 FCER1G FIBCD1 FNDC7 FPR1 GABRA2 GABRR3 GBP3 GGN GH1 GJB3 GLRA1 GLYATL1B GNPNAT1 GNPTG GPATCH11 GPHA2 GPR55 GPR75 GREP1 GTF2A1L GTF3C4
GUCY2F H2AC1 H2BW1 HBA1 HCRT HHIP HLF HPD HS3ST2 HSD17B13 IDO2 IFNB1 IL37 IQCM ITGA10 JAG2 KCNA2 KCNF1 KCNJ12 KIF19 KLK14 KRABD5 LANCL3 LCAT LMO1
LONRF2 LPAR4 LPO LRRTM1 LURAP1L LYPD5 MAFA MAFF MBLAC2 MEPE MIP MISP MKX MMP20 MMP28 MOG MRLN MRPL53 MS4A6E MT4 MYL3 NAALADL1 NANOS1 NANOS3 NAT2
NDRG1 NLRC3 NLRP5 NMUR2 NOMO2 NPIPB12 NPY1R NR4A3 NRAP NUTM1 NXF2 OR1C1 OR2AG1 OR2AJ1 OR9Q1 OTOF OTX1 OVOL1 P2RY11 PABPC4L PADI1 PALD1 PARD3 PARVB PCDH20
PCDHB14 PEAK1 PEX11G PHC2 PLEKHD1 PLG PLPPR3 POF1B PPP1R14C PRR18 PRRG1 PRRT1B PRRT4 PSCA PSKH2 PSMA8 PSME3IP1 PTX3 RASA4B RASGRF1 RBM3 REC114 RHOV RNASEL RNF224
ROM1 RSPH4A RSPO2 SACK1A SAMD4A SCAND1 SCN10A SCN1B SCN2B SEMA3B SFTA2 SH2D7 SHCBP1L SLC10A4 SLC15A5 SLC18A2 SLC27A4 SLC2A7 SLC45A1 SLC52A2 SLC7A9 SMIM22 SMTNL1 SNAI3 SP100
SPATA4 SPATA9 SPATS1 SPDYE11 SPDYE18 SPINK13 SPINK4 SPMIP3 SPOCK2 SPTB SSPN STAT6 STBD1 STMN2 STRIT1 SVIL TAFA3 TBC1D26 TENT5D TGFB3 THBD THRSP TM6SF1 TMEM145 TMEM191C
TMEM40 TMEM52B TMPRSS12 TMPRSS7 TNRC6C TOMM22 TOP2A TRADD TRIM55 TRIM58 TRMT61B TROAP UBA7 UGT1A8 ULK1 UPB1 UTS2R VMAC VPS13A WNT16 ZAR1L ZCCHC12 ZDHHC11 ZIC4 ZNF319
ZNF470 ZNF524
